Organism: Homo sapiens
Source: Enrichr library LINCS L1000 Chem Pert
Set type: genes differentially expressed after treatment with a drug or compound
Resource: https://clue.io/

Up-regulated or higher (69):
DUSP7 H1-10 FBXO11 NR2E1 NPRL3 MLNR INPP5D EPHB2 LEPR ATP6V0E1 AK2 PKP3 MEST BET1 CTBP2 ADGRB1 TCTA ETAA1 ISYNA1 DPT IRS4 BABAM1 ATF7IP AAK1 CLASP2
BLNK CASP6 TRMT5 ARL6IP4 ARHGAP26 BAIAP2 ASCL1 CCR3 STK10 GZMK MBNL1 P4HA2 CRAT RAB11FIP2 CASP10 BTBD1 ADAM10 ASMT BHLHE40 FRS2 ABI2 ATF2 CYP2R1 CASKIN2 GREM1
FPGS CD40 ALB BAHD1 ITGB2 ELP4 ATXN7L1 LSM14A AP3B1 CDC5L EDAR CCNL2 HESX1 BLOC1S1 AAGAB ATN1 CLN5 CYP2J2 RABEPK

Down-regulated or lower (112):
AAK1 ACAA1 ACOT13 ACSM1 ACTB ACTG1 ADAMTS7 ADGRE5 AMH ANKRD12 APOBEC3G ARL4C ARMC8 ASB8 ASF1A ASRGL1 ATP5MJ ATP6V1D AURKA BAD BCKDHB BCR BDH2 BMP1 BMP15
BTD C2CD2 CACNA1I CBLB CD47 CD7 CDH18 CDKL5 CENPA CES3 CFLAR CHD7 CIAO3 CILP CLDN9 CNOT6 COASY COPE COPS7B COX5B CRIPT CYBB DAXX DBN1 DEGS1
DICER1 DLEC1 DR1 DST DUSP3 EAF2 EIF3H ELMO2 ERLIN1 FERMT2 FGF18 FGFR2 FKBP14 FOLH1 FXYD3 GABRG2 GAS7 GDF2 GFI1B GMFB GPATCH3 GPR25 GPX7 GRK3 GUCY1A2
H2AC8 HMOX1 HNRNPC IFI44L IGFBP1 IL1B IPO7 LSR MTCL1 MVB12B MYO1F NPEPL1 NPM1 NR4A2 OXCT1 PKLR PLXNA1 POLD4 PPP1R14B PRAMEF11 PRAMEF12 PSME2 PTMA RBM15B REEP4
RPA1 RPL18 RREB1 RRP8 SMC4 SNCA SOX11 STAT5B SYNRG TFDP1 TIMM17B UBE3C

Set: CPC015 A549 24H-wortmannin-10.0
